Organism: Homo sapiens
Source: Enrichr library LINCS L1000 Chem Pert
Set type: genes differentially expressed after treatment with a drug or compound
Resource: https://clue.io/

Up-regulated or higher (59):
- KBTBD11 (kelch repeat and BTB domain containing 11)
- PMPCA (peptidase, mitochondrial processing subunit alpha)
- ST3GAL6 (ST3 beta-galactoside alpha-2,3-sialyltransferase 6)
- EPS8 (EGFR pathway substrate 8, signaling adaptor)
- SUV39H1 (SUV39H1 histone lysine methyltransferase)
- PTMA (prothymosin alpha)
- NR0B1 (nuclear receptor subfamily 0 group B member 1)
- DICER1 (dicer 1, ribonuclease III)
- HSPH1 (heat shock protein family H (Hsp110) member 1)
- PKLR (pyruvate kinase L/R)
- REEP4 (receptor accessory protein 4)
- ZNF10 (zinc finger protein 10)
- PHGDH (phosphoglycerate dehydrogenase)
- GLO1 (glyoxalase I)
- RARB (retinoic acid receptor beta)
- JAK1 (Janus kinase 1)
- RPA1 (replication protein A1)
- NREP (neuronal regeneration related protein)
- UTP14A (UTP14A small subunit processome component)
- NR0B2 (nuclear receptor subfamily 0 group B member 2)
- MIR9-1HG (MIR9-1 host gene)
- C6orf120 (chromosome 6 open reading frame 120)
- ZWILCH (zwilch kinetochore protein)
- ASRGL1 (asparaginase and isoaspartyl peptidase 1)
- KATNA1 (katanin catalytic subunit A1)
- ZSWIM1 (zinc finger SWIM-type containing 1)
- RREB1 (ras responsive element binding protein 1)
- NPEPL1 (aminopeptidase like 1)
- HNF4G (hepatocyte nuclear factor 4 gamma)
- ITGB3 (integrin subunit beta 3)
- CD44 (CD44 molecule (IN blood group))
- ZSCAN2 (zinc finger and SCAN domain containing 2)
- FZR1 (fizzy and cell division cycle 20 related 1)
- PNLIPRP2 (pancreatic lipase related protein 2 (gene/pseudogene))
- NPDC1 (neural proliferation, differentiation and control 1)
- MELK (maternal embryonic leucine zipper kinase)
- PTK2B (protein tyrosine kinase 2 beta)
- FKBP1A (FKBP prolyl isomerase 1A)
- APOC4 (apolipoprotein C4)
- TGFB2 (transforming growth factor beta 2)
- ITSN1 (intersectin 1)
- CLCN4 (Cl-/H+ antiporter 4)
- POGLUT2 (protein O-glucosyltransferase 2)
- NPBWR2 (neuropeptides B and W receptor 2)
- CACTIN (cactin, spliceosome C complex subunit)
- RAD50 (RAD50 double strand break repair protein)
- DLK2 (delta like non-canonical Notch ligand 2)
- HHLA1 (HHLA1 neighbor of OC90)
- C2orf68 (chromosome 2 open reading frame 68)
- AP2B1 (adaptor related protein complex 2 subunit beta 1)
- PSMB4 (proteasome 20S subunit beta 4)
- PMP22 (peripheral myelin protein 22)
- AURKA (aurora kinase A)
- PODNL1 (podocan like 1)
- IGHM (immunoglobulin heavy constant mu)
- KLK8 (kallikrein related peptidase 8)
- ZNF586 (zinc finger protein 586)
- NR2F6 (nuclear receptor subfamily 2 group F member 6)
- HSP90B1 (heat shock protein 90 beta family member 1)

Down-regulated or lower (88):
ACAA1, ACAT1, ACO2, ADAMTS7, AICDA, AK2, AKR7A2, AMACR, AMDHD2, ANKRD10, ANO10, APRT, ARHGAP25, ARHGAP28, ARID5B, ARL1, ASAP2, ASGR1, ATP6V1F, BCAT2, BHLHE40, BLTP2, BNIP3L, BZW1, CA12,
CA4, CALD1, CALU, CASP10, CCN2, CCR9, CDK14, CDK18, CHN2, CLN5, CNOT4, CNPY2, COG4, CREBBP, CSTF2T, CTRL, DMTF1, DNAAF2, EGFL6, EGFR, EHBP1, EHD2, ELAVL1, EXO5, FLOT1,
GARRE1, GATA4, GFPT1, GNPAT, GRAMD1C, GTF2E2, HDAC6, HFE, HLA-C, IGF2R, ITGB3BP, KIF14, KIF20A, LDAH, LOC100505960, NABP1, PCM1, PGAP4, PGRMC1, PHKB, PRKAR1B, PTPRF, RAI14, RBPJ, RITA1,
RUVBL1, SEPTIN2, SMYD3, SNHG20, SPAG7, TMCO1, TRMT13, TUBB6, USP1, VAPB, ZFPL1, ZNF232, ZNF821

Gene list: CPC006 HCC515 6H-curcumin-48.0
